Organism: Homo sapiens
Source: Enrichr library L1000 Kinase and GPCR Perturbations
Set type: genes differentially expressed after knockdown, knockout, mutation or overexpression of the named gene
Resource: https://clue.io/

Up-regulated or higher (300):
PCDH11X, SYN3, FDFT1, PLA2R1, AP1AR, MTNAP1, GAD2, EEF1G, ARAP1, CMKLR2, ENTREP3, RESF1, MTHFSD, TBCB, OR2H2, LSG1, N4BP2L2, AKAP8L, MYO1C, RAB3IL1, ACKR5, KLHL35, OCLM, NFASC, AVPR1A,
KRT38, ZCCHC4, SLC25A16, ELP1, EPS15L1, GPR85, DNAH6, RPS27, PRPF3, IST1, LOC145678, RPS13, DNAAF1, ANO10, TAP2, NTSR2, RAB17, SH3GL1, RPL23A, KCNA4, DCUN1D1, IL1RAPL1, RPS4X, RPL37, UCP1,
TMEM212, CRIP1, PRKD1, RPS2P45, RPL10, OR2B2, GNS, RPS15, WIZ, SART3, PGAP1, ADAMTS20, TLR4, FAM50B, VASH1, RPL30, MAPKAPK5-AS1, AKAP6, AMBN, PPFIA2, GTF2A1, CXCR5, SLC28A1, AFDN, APBB3,
TTC22, CDK20, OPRM1, HOXA2, MFN1, HDAC6, ACTN2, MRPS11, AOC4P, XPO7, MASP1, EEF1A2, MROH9, ZNF778, ZNF451, LRRC37BP1, MINDY2, COPE, PEX1, LOC100131510, ARR3, ACOT11, XIAP, DHODH, RPLP0,
RPS23, PMFBP1, THAP4, MEFV, ZRSR2, FICD, KLHL26, CHST5, ZFHX2, GRIA3, EIF3E, GPR75, GP6, PCDHB3, HTR4, UBE3A, MAP3K13, IFNA2, PRR34, NTM, USP3, RPL6, POLR2A, LOC100130741, CROCC,
KRT8, DLGAP2, H2BC7, EMC2, RPL7A, AKAP9, CGGBP1, SEC14L3, DBT, RAD52, PDCD5, LRRC36, RPL5, RPL13A, OSBPL2, MCF2, MOCS2, OR1A1, RAB3GAP1, RPS18, HOXC4, ROPN1B, IGHA1, LY6G6E, TGM5,
KIAA0408, ESF1, RRN3P1, ZSCAN32, TAS2R7, ZNF324B, GRIK1, RPS14, OPRK1, TAF1C, LZTS1, HNRNPA1, TUBA8, OR7C1, SRSF8, RPS3A, AAK1, CEP162, MTO1, EPB41L5, MAGEA10, KLHDC4, USH2A, RPL41, NEMF,
SCUBE3, C9ORF38, EAPP, PYGO1, ZNF576, MEPE, ZC3H7B, RGS6, PDE12, ZC2HC1C, NAA11, ZNF221, RPL7, ZKSCAN8, TIAM1, ATXN7L1, NDUFB2, SPP1, MTHFD2L, RPLP1, RPL27, MYEF2, YWHAH-AS1, ADARB2, ZNF197,
ABCA7, MAU2, DDR1-DT, RPL4, RPL9, MAPK8IP1, ASPHD1, ZP2, SUGP2, ZNF84, HLA-DRB4, CCNK, KRT19P2, RYR3, GMPPA, GEMIN7, AFF2, GRM7, RBM26, MYO10, IFNA6, PLA2G15, HIF3A, TBR1, SENP5,
ARL1, TRMU, PFKFB4, PCDHGA8, SF3B2, ADAM18, LHCGR, TAAR3P, PIAS3, TSNAXIP1, SPTBN5, NUDT7, GNL3, PES1, SUPT7L, ZXDB, NEU2, GPR63, ASB9, LOC730101, MRPL35, GDNF, RPL35A, SIX3, FMOD,
HOXA6, FFAR3, TUB, ERC1, RPS24, GBF1, ZNF304, TPT1, ELF3, SUCLG2, AVPI1, HEXA-AS1, SIRT7, XYLB, ASXL1, ZFYVE9, GPATCH4, UBTD1, RDH16, DDX49, TNIP3, H4C7, DCLK2, SYF2, ZNF234,
UBC, PPIA, ZNF227, LOC100130331, DDX21, THOC1, RBM34, SUGP1, TRIM21, NPHP4, RPL12, RPL19, AMELX, RARB, CNTN5, HBB, EEF1A1, PAX3, RNF126P1, AVPR2, TBCD, EDRF1, CEP152, IL17A, MICA

Down-regulated or lower (300):
A4GNT ACTG1 ADAM30 ADCK2 ADCY10 ADRA1A AKAP3 ANKMY1 APBB1 APH1A ASIC4 ATXN3L ATXN8OS AVL9 B3GALT5 B3GAT1 B4GALT6 BMP1 BMP3 BMP8B BOLA1 BRD7P3 BRPF1 BTBD3 BTBD7
BTN2A3P C14ORF56 C2CD5 C2orf72 C3orf36 CACNG5 CANX CARF CBLN1 CCNB1 CD46 CDC14A CDH1 CDK13 CDX4 CENPO CEP170B CEP41 CER1 CETN1 CFL1 CHRNE CLCN1 CLTA CLUL1
CNOT2 CNOT4 CNTNAP2 COL14A1 COL19A1 CRCP CRHR2 CRYGB CSN1S1 CTDP1 CTSO CYP2U1 DCAF8 DCLK1 DENND2D DENND6B DGKQ DHRS7 DLX4 DOCK5 DOT1L DPF1 DPY19L1P1 DSCC1 DSTNP2
DTNB E2F6 ECH1 EIF4EBP2 ENSA EPHA4 EPM2A EXOC6B FAF2 FAM186A FAM224A FANCA FBXL18 FCRL2 FGF16 FGFR1 FIRRM FOXE3 FOXM1 GARNL3 GARS1 GAS2L1 GCM1 GCNT4 GDAP2
GDF15 GFM1 GIPR GJA3 GJA9 GLRA1 GLRX3 GMEB1 GNL3LP1 GOLGA8G GRID2 GRIK4 GRIP1 GSN-AS1 GSTM1 GTF3A H2AX HCG9 HMCES HSPA1A HTN3 HTR3B IARS2 ICMT IL25
IL5RA INPP1 INPP5J IQSEC3 JADE3 JAK3 KCNA10 KCND1 KCNJ5 KCNQ4 KEL KIAA0509 KIF13A KIF24 KIF2A KLRC4 KNL1 KRT1 KRT35 KRT37 KRT84 KRTAP5-9 L1TD1 LARGE1 LBR
LGALS13 LGALS14 LGALSL LIM2 LINC01565 LLPH LMAN2 LMTK2 LMX1B LOC100131825 LOC100287483 LOC100505870 LPAR2 LRP1B LRRC14 LSM5 LUZP4 MAP3K9 MAPK4 MAPK9 MARK2 MAST1 MEAF6 MED31 MEX3D
MMP27 MOB1A MORC1 MOS MPIG6B MS4A5 MTA1 MUC8 N4BP3 NAGLU NCK1 NDUFAF5 NMRK1 NOS1AP NSL1 NSUN7 NUP62 OR1E1 OR1F2P OVOL2 PALM PAPOLB PAPOLG PARD6B PARP11
PAX7 PBX2 PCCB PCDHA6 PDE6A PECR PHF24 PIDD1 PIGH PLEKHH3 PLK4 PLPBP POLQ POLR2D POLR2L POU6F1 PPDPF PPP1R3A PPP3CB PRDM5 PRKCE PRKN PRODH2 PRRG2 PSMB8
PSME4 PSPN PTPN21 PTPN22 PUF60 PVT1 RAD17 RAD51B RAX RCBTB1 RCVRN RDH8 RFC4 RFX3 RMND5B RNASEH2B ROCK1 RPAP1 RRH S100A13 SAA3P SCD5 SCEL SCNN1D SCRG1
SF3A3 SHH SIGLEC8 SIT1 SLC17A3 SLC19A4P SLC25A21 SLC2A4 SLC34A1 SLC41A3 SLC4A1AP SLC5A2 SLC9A7 SMARCAL1 SNTB2 SPEN ST7L STAU2 STMN1 TAF12 TCF3 TLK1 TM7SF3 TMEM238L TMEM243
TNFSF12 TNFSF8 TOR1A TPSD1 TRAF2 TRMT9B UBE2D2 UBE2V2 UIMC1 UQCRH WDR25 WDR4 WTAP XCR1 YES1 YIF1B YY1 ZBTB14 ZBTB3 ZBTB39 ZNF142 ZNF239 ZNF267 ZNF440 ZNF835

Gene list: MAPK9 knockdown 96h MCF7
